# ZBTB38

Organism: Homo sapiens
Source: CM4AI KOLF21J CRISPRi Gene Perturbation Atlas, Harmonizome

Up-regulated genes (256):
GRM2, ZNF98, ITGB6, ZFP92, PCBD2, OTOP2, ATOH8, CPHXL, CSPP1, GBX2, SBSN, SLC35G6, STX16, PRSS38, DDX11, OASL, ST6GALNAC2, CFAP100, OR14A16, IBTK, ZEB1, TMEM212, SLC39A2, SERPING1, THEMIS,
SPEM1, MAJIN, CCR3, SULT6B1, BOLA1, IL10RA, MAGOHB, OR11H4, CMKLR1, ACSS1, AGT, ASTL, PITX3, LOC102723564, ZNF407, TPM3, SPG11, CEMP1, MAS1, DCAF4L1, RIMBP2, SPATA31C2, OR56A4, KLF1, IL10RB,
CREB3L2, ENTR1, B4GALNT2, SMIM31, USP37, MPHOSPH6, NACA2, TRIM50, MICAL2, ADCY4, CFAP45, MTCL3, NT5C1B, GJA3, TBC1D26, RETNLB, REELD1, CYP3A43, IHO1, ANKAR, EBF3, PRICKLE4, BTNL2, TDO2, PCNX2,
TMEM217, HTR3C, PPP1R3A, FAM240C, HCRT, TMPRSS11D, EFCAB9, KCNU1, PSME3IP1, SERPINB7, GSTT2, CALHM1, KY, TRPA1, SPMIP1, SHBG, HNF1B, DYDC1, ZNF503, MMP10, H1-8, SNX15, C11orf86, CPB1, CKM,
CRYGC, LRRC26, TTC9B, AMER3, AIPL1, HTR4, TBPL2, TPBGL, POTEI, S100A2, RSRC1, PRR35, MRLN, DOC2B, MAGEC3, NPAS4, C2CD4B, DEFB106B, BCO1, RPL36, RALGDS, NRG2, PHIP, ALLC, GNA15,
MAP2K4, THSD8, C13orf46, PON1, PSME2, POTEJ, NANOS2, DMRT1, DUSP13B, DCPS, GHRH, CD209, PGAM5, SLC25A45, CARNS1, KRT17, SPATA22, FAM237B, ATN1, OVOL3, MFN1, C22orf42, GCM1, NTRK1, PCDHA3,
SOX7, HEATR9, GBP4, ODF1, CABCOCO1, FXYD3, PSMB3, KCNC2, CFB, IQCF1, OR8D4, TERF2IP, ADAD2, AK3, ATP5MC2, FAM43B, DPH6, GFI1B, MAPDA, SPINK9, KCNT1, ECHDC2, COXFA4L3, COPZ2, PGAM2,
CHRNB3, P2RY4, CC2D1B, CYP2C18, MBOAT4, TMEM229B, PIRT, CYP2C19, BMP8B, RAET1E, ITK, BRDT, C9orf152, F5, ATP12A, ATP10A, KAZALD1, LRRC37A2, OR9Q1, LRRC19, SMCO3, HEBP2, NOTCH4, PDZD9, TSGA10IP,
INTS2, SERPINE3, TUBAL3, TYROBP, CD300LF, CCR7, KMT2A, PSKH2, H2BC1, CRMP1, TNFSF15, TSR2, SMPD3, LOC122526780, MPIG6B, SLC46A2, DUSP10, TAS1R2, C1QTNF4, CES4A, BAG5, RILPL2, ZSWIM3, SLC5A1, STX11,
CYP26B1, DOCK5, LRIT3, TENT5D, CRB1, NDRG1, EIF4E1B, CACNA1S, THEM4, PRSS50, SLC28A1, PRKAA2, SLC30A8, LYZL1, UBE2U, CABP4, CD2AP, RAD9B, CLRN2, ITGB2, TNFSF13B, GGPS1, NPNT, KCNE4, VPREB3,
STPG3, DOK2, ADAMTS6, RGS9BP, H2AC14, LURAP1L
